# SAR020106

Organism: Homo sapiens
Source: Harmonizome dataset DeepCoverMOA Drug Mechanisms of Action
Set type: drug perturbation
Association: gene-small molecule associations by differential expression of gene following small molecule perturbation
Measurement: protein expression by mass spectrometry

High expression (100):
APOE, MTNAP1, KSR1, CD63, DCDC1, CDKN1A, SLC45A4, RNF138, FTH1, CLK1, APOB, STARD3, TDG, FGFBP1, H1-6, ADGRF1, ALKBH3, NDFIP2, DKK1, TP53I3, DUSP4, NT5E, ERICH5, NR2F2, NEU1,
ORC1, NRIP1, MARCKS, MBP, ITM2B, KDM6A, FHL2, MYT1, SPHK2, SLC12A4, P2RX4, PALB2, DIXDC1, SREBF1, TMOD2, NUS1, BAHD1, RRAGD, OASL, RDH10, MEAK7, CRAT, SPRYD3, KDELR2, F13A1,
GLRX, PLPP2, ALK, PTMS, HBA1, FAM110C, GDF15, MARCKSL1, ZNF324, ETFDH, ABHD3, CCND1, GPR108, MVB12B, DDB2, AREG, PSRC1, L1CAM, CDCA7, CCS, RNF149, F2RL1, LGALS1, FTL, SF3B4,
KTI12, FAS, POP5, STYX, TFPI, LRRC14, IFITM3, CLK4, ANAPC16, MSLN, COQ6, ANKRD13C, GPRC5A, FDFT1, EPS8L2, RBPJL, IDI1, NOP10, S100A6, EWSR1, INPP1, PBX3, GALNT6, PTPRU, RPS12

Low expression (100):
- KMT2B (lysine methyltransferase 2B)
- NAAA (N-acylethanolamine acid amidase)
- GALNT10 (polypeptide N-acetylgalactosaminyltransferase 10)
- KIAA1191 (KIAA1191)
- ADCY10 (adenylate cyclase 10)
- EXO1 (exonuclease 1)
- ANKRD18B (ankyrin repeat domain 18B)
- RRM2 (ribonucleotide reductase regulatory subunit M2)
- ARHGAP26 (Rho GTPase activating protein 26)
- PDE4A (phosphodiesterase 4A)
- CELSR1 (cadherin EGF LAG seven-pass G-type receptor 1)
- CTSC (cathepsin C)
- PCLAF (PCNA clamp associated factor)
- GRK6 (G protein-coupled receptor kinase 6)
- PIGU (phosphatidylinositol glycan anchor biosynthesis class U)
- RAB11FIP2 (RAB11 family interacting protein 2)
- AP1S2 (adaptor related protein complex 1 subunit sigma 2)
- DROSHA (drosha ribonuclease III)
- JADE1 (jade family PHD finger 1)
- SYTL3 (synaptotagmin like 3)
- MINDY4 (MINDY lysine 48 deubiquitinase 4)
- PHLDA3 (pleckstrin homology like domain family A member 3)
- SKP2 (S-phase kinase associated protein 2)
- C14orf93 (chromosome 14 open reading frame 93)
- UBAP1 (ubiquitin associated protein 1)
- TATDN2 (TatD DNase domain containing 2)
- LEPROTL1 (leptin receptor overlapping transcript like 1)
- IRS2 (insulin receptor substrate 2)
- MYRF (myelin regulatory factor)
- GMNN (geminin DNA replication inhibitor)
- BUB1B (BUB1 mitotic checkpoint serine/threonine kinase B)
- LYSMD3 (LysM domain containing 3)
- DIAPH3 (diaphanous related formin 3)
- KIF11 (kinesin family member 11)
- RBBP8 (RB binding protein 8, endonuclease)
- CBFA2T2 (CBFA2/RUNX1 partner transcriptional co-repressor 2)
- CCNA2 (cyclin A2)
- CDC6 (cell division cycle 6)
- IQGAP2 (IQ motif containing GTPase activating protein 2)
- SNX10 (sorting nexin 10)
- TK1 (thymidine kinase 1)
- SLC19A2 (solute carrier family 19 member 2)
- PPT1 (palmitoyl-protein thioesterase 1)
- UBE2S (ubiquitin conjugating enzyme E2 S)
- VPS13A (vacuolar protein sorting 13 homolog A)
- THSD4 (thrombospondin type 1 domain containing 4)
- USP37 (ubiquitin specific peptidase 37)
- THAP4 (THAP domain containing 4)
- WDR25 (WD repeat domain 25)
- MB21D2 (Mab-21 domain containing 2)
- IFT57 (intraflagellar transport 57)
- KIAA1671 (KIAA1671)
- CCNB1 (cyclin B1)
- AGO1 (argonaute RISC component 1)
- SYT1 (synaptotagmin 1)
- CLSPN (claspin)
- HELLS (helicase, lymphoid specific)
- CENPU (centromere protein U)
- TOP2A (DNA topoisomerase II alpha)
- AEBP2 (AE binding protein 2)
- TRIM62 (tripartite motif containing 62)
- B9D1 (B9 domain containing 1)
- ASAH1 (N-acylsphingosine amidohydrolase 1)
- TPX2 (TPX2 microtubule nucleation factor)
- TRDMT1 (tRNA aspartic acid methyltransferase 1)
- PSAT1 (phosphoserine aminotransferase 1)
- ATF6 (activating transcription factor 6)
- FUT1 (fucosyltransferase 1 (H blood group))
- FBXO5 (F-box protein 5)
- SGO1 (shugoshin 1)
- CENPM (centromere protein M)
- ENTPD4 (ectonucleoside triphosphate diphosphohydrolase 4)
- PSMF1 (proteasome inhibitor subunit 1)
- SEMA6B (semaphorin 6B)
- SORT1 (sortilin 1)
- PIMREG (PICALM interacting mitotic regulator)
- ATXN7L1 (ataxin 7 like 1)
- SHCBP1 (SHC binding and spindle associated 1)
- CRYM (crystallin mu)
- NOS1AP (nitric oxide synthase 1 adaptor protein)
- ZMIZ1 (zinc finger MIZ-type containing 1)
- P4HA1 (prolyl 4-hydroxylase subunit alpha 1)
- CHEK1 (checkpoint kinase 1)
- CEP89 (centrosomal protein 89)
- C5orf34 (chromosome 5 open reading frame 34)
- POC1A (POC1 centriolar protein A)
- ANLN (anillin, actin binding protein)
- ENOX1 (ecto-NOX disulfide-thiol exchanger 1)
- GPX8 (glutathione peroxidase 8 (putative))
- DRC4 (dynein regulatory complex subunit 4)
- KIF20B (kinesin family member 20B)
- CSE1L (chromosome segregation 1 like)
- SMYD3 (SET and MYND domain containing 3)
- MRPL57 (mitochondrial ribosomal protein L57)
- RAD51AP1 (RAD51 associated protein 1)
- PLK1 (polo like kinase 1)
- C1orf226 (chromosome 1 open reading frame 226)
- OSER1 (oxidative stress responsive serine rich 1)
- PHLDB2 (pleckstrin homology like domain family B member 2)
- CENPI (centromere protein I)

Link: https://pubchem.ncbi.nlm.nih.gov/compound/44203948
